LJP005 MCF10A 24H-PD-184352-0.37
Homo sapiens, Enrichr library LINCS L1000 Chem Pert

Set type: genes differentially expressed after treatment with a drug or compound
Resource: https://clue.io/

Up-regulated or higher (136):
MX1, AGL, FAM13A, RARRES1, AKR1C1, TCEAL4, PIK3C2B, CELF2, TRIM22, CYB5A, TNNC1, SH3YL1, TCF4, TCIM, PDGFD, TSC22D3, CFB, LPIN1, TP53I3, SCPEP1, PDLIM1, SULT1A1, SCGB1A1, LXN, DHCR24,
OAS1, LTBP1, ANXA4, SCNN1A, MSMO1, STS, ID2, SELENBP1, TRIM29, CRISPLD2, RGS2, ISG15, TNS1, AKR1C2, MAN1A1, EFNA1, MYL9, SH3BGRL, IFI44L, PLN, NUPR1, KRT19, RGS1, WDR45, CYP4B1,
FILIP1L, HERC6, LEPR, PPL, ACKR3, PLAAT4, AQP1, CAV1, CAPN1, DCN, MUC1, TAGLN, S100A4, ADH1B, HPGD, MFAP5, SYNE2, MME, IFIT3, ACTA2, EGFL6, SERPINF1, ID1, H2AC6, CEACAM5,
IFIT1, IFI27, MX2, AOPEP, HSPB1, STOM, GLUL, ASS1, TM7SF2, H2BC5, ATP2B4, ADRB2, GPX2, CEACAM6, BLVRB, CFLAR, KRT4, CD24, EFEMP1, PDCD4, ACTG2, MXRA5, FXYD3, CCNG2, LGALS3BP,
HSPB8, TPM1, ZBTB16, HMGN3, LGALS3, IFIH1, LUM, IFI6, TMT1A, MVP, ALDH3A1, SYBU, CTSD, NEBL, C3, NEAT1, FBLN1, ATF3, GPNMB, ID3, TNXB, AQP3, GSN, ASPN, CXCL14,
C1S, IFITM1, OLFML2A, MAOA, YPEL5, ADIRF, ORAI3, GM2A, CMAHP, SPINT1, H1-2

Down-regulated or lower (74):
- ACTN1 (actinin alpha 1)
- ANO1 (anoctamin 1)
- ANP32E (acidic nuclear phosphoprotein 32 family member E)
- AZGP1 (alpha-2-glycoprotein 1, zinc-binding)
- CCNA2 (cyclin A2)
- CCND1 (cyclin D1)
- CCNF (cyclin F)
- CDC25A (cell division cycle 25A)
- CDC6 (cell division cycle 6)
- CDK1 (cyclin dependent kinase 1)
- CEP55 (centrosomal protein 55)
- COTL1 (coactosin like F-actin binding protein 1)
- CSE1L (chromosome segregation 1 like)
- DBF4 (DBF4-CDC7 kinase regulatory subunit)
- DKK1 (dickkopf Wnt signaling pathway inhibitor 1)
- DTL (denticleless E3 ubiquitin protein ligase adapter)
- DUSP4 (dual specificity phosphatase 4)
- DUSP6 (dual specificity phosphatase 6)
- EFHD2 (EF-hand domain family member D2)
- EGR1 (early growth response 1)
- EGR2 (early growth response 2)
- EGR3 (early growth response 3)
- EIF4EBP1 (eukaryotic translation initiation factor 4E binding protein 1)
- ETV1 (ETS variant transcription factor 1)
- ETV5 (ETS variant transcription factor 5)
- EZH2 (enhancer of zeste 2 polycomb repressive complex 2 subunit)
- FEN1 (flap structure-specific endonuclease 1)
- FJX1 (four-jointed box kinase 1)
- FOSL1 (FOS like 1, AP-1 transcription factor subunit)
- FZD7 (frizzled class receptor 7)
- GAL (galanin and GMAP prepropeptide)
- GINS1 (GINS complex subunit 1)
- GINS2 (GINS complex subunit 2)
- H4C3 (H4 clustered histone 3)
- HBEGF (heparin binding EGF like growth factor)
- HHEX (hematopoietically expressed homeobox)
- HMGA1 (high mobility group AT-hook 1)
- HMGA2 (high mobility group AT-hook 2)
- HSPA8 (heat shock protein family A (Hsp70) member 8)
- IER3 (immediate early response 3)
- IL13RA2 (interleukin 13 receptor subunit alpha 2)
- LBR (lamin B receptor)
- LTF (lactotransferrin)
- MAD2L1 (mitotic arrest deficient 2 like 1)
- MAMLD1 (mastermind like domain containing 1)
- MAP4K4 (mitogen-activated protein kinase kinase kinase kinase 4)
- MCM5 (minichromosome maintenance complex component 5)
- MYO10 (myosin X)
- NAV3 (neuron navigator 3)
- NT5E (5'-nucleotidase ecto)
- PHLDA1 (pleckstrin homology like domain family A member 1)
- PHLDA2 (pleckstrin homology like domain family A member 2)
- POLE2 (DNA polymerase epsilon 2, accessory subunit)
- RANBP1 (RAN binding protein 1)
- RFC2 (replication factor C subunit 2)
- RRM2 (ribonucleotide reductase regulatory subunit M2)
- SCGB2A1 (secretoglobin family 2A member 1)
- SERPINA1 (serpin family A member 1)
- SERPINE2 (serpin family E member 2)
- SLC20A1 (solute carrier family 20 member 1)
- SOX9 (SRY-box transcription factor 9)
- SPRY2 (sprouty RTK signaling antagonist 2)
- SPRY4 (sprouty RTK signaling antagonist 4)
- STEAP1 (STEAP family member 1)
- STX1A (syntaxin 1A)
- SYNJ2 (synaptojanin 2)
- TACC3 (transforming acidic coiled-coil containing protein 3)
- TFAM (transcription factor A, mitochondrial)
- TMEM158 (transmembrane protein 158)
- TMPO (thymopoietin)
- TYMS (thymidylate synthetase)
- UBE2S (ubiquitin conjugating enzyme E2 S)
- VRK1 (VRK serine/threonine kinase 1)
- ZWINT (ZW10 interacting kinetochore protein)
